Organism: Rattus norvegicus
Source: Enrichr library DrugMatrix
Set type: genes differentially expressed in rat or human cells and tissues after a compound
Resource: https://ntp.niehs.nih.gov/drugmatrix/

Up-regulated or higher (321):
Fam76a, Clic2, Kmt2b, Ppa1, Dlat, Ppp1cb, Icam2, Fkbp1a, Trim72, Flna, Arap1, Timp4, Hadhb, Anapc15, Acsl3, Tpm4, Inha, Rpl39, Rps6, Arhgdib, Ap1ar, Ramp2, Tubb5, Bola3, Bri3,
Tceal9, Mgp, Gclm, Trappc2, HIAT1, Nedd8, Timp2, Tfam, Mrps23, Dusp3, Tob2, Schip1, Fam162a, Pitpnb, Lyz2, Ppp2cb, Enc1, Acta2, Tnfrsf12a, Ctsd, Ifngr1, Phldb1, Eva1b, Tsc2, Plec,
Atp5mc2, Btg2, Plod1, Hspb8, Nfe2l2, Sesn1, Copz2, Bud31, Bckdk, P4hb, Mrpl16, Hspb6, Cstb, Hmgn1, Hmg20b, Pecam1, Foxa3, Amfr, Ptgfr, Tagln, Txnip, Psmb4, Psmd12, Mrps27, Copz1,
Txn1, Grpel1, Mavs, Acta1, S100a16, Nploc4, Tmem9b, Marcksl1, Loxl1, Pnp, Lgals3bp, Myh9, Tie1, Canx, Bsg, Cnppd1, Acads, Pnpla2, Ccn2, Atp5pb, S100a4, Ccl5, Acadm, Slc25a30, Derl1,
Rnf10, Capg, Ddc, Ada, Rab11b, Pdia3, Slc48a1, Tbca, Tle5, Ccl2, Nap1l4, Atp5mc3, Ccdc80, Pyroxd2, Sertad2, Inpp5j, Trap1, Spcs3, Hnrnpa1, Fabp4, C1qa, Pgm2, Ndufa10l1, Slc25a20, Lgals3,
Itgb1bp2, Acadvl, Tgm2, Bgn, Tgoln2, Srgn, Rexo2, Usp14, Asic3, Rab11a, Tuba1b, Gbe1, Klf4, Samm50, Adam15, Trir, Mylk3, Hopx, Id3, Klf6, Lamp1, Lcp1, Scp2, Tspan12, Card19,
Jam2, Lamb2, Rps15, Brox, Tagln2, Marchf6, Lmod2, Rpl6, Lynx1, Eif5, Clic5, Phlda1, Cept1, Srsf11, Resf1, Dnpep, Ubqln1, Col6a1, Prkar1a, Vamp5, Cops9, Vps29, Slc16a1, Psmb3, Cx3cl1,
Pmp22, Anxa1, Rhoc, Ldhal1, Bhlhe41, Mpc1, Adamts1, Alpk3, Col2a1, Fos, Isyna1, Ivd, Tnip1, Med1, Dram2, Cavin3, Phospho1, Dnlz, Akr1b1, Tnni3, Junb, Rangrf, Csrp1, Cpd, Pdk1,
Spry1, Pdlim1, Npr1, Aifm1, Suclg1, Use1, Nedd4, Armc10, Selenop, Man2c1, Klc1, Nexn, C13h1orf115, Furin, Adgre5, Nfyc, Cd36, Decr1, Tln1, Acadl, Ndufs7, Pkig, Aldh6a1, Dync1li2, Plpp7,
Agrn, Hspb7, Sik1, Depp1, Per1, Csrp3, Timm44, Nnt, Aqp7, C1qc, Xirp1, Stat3, Luc7l2, Ift43, Vwf, Srsf5, Serf2, Sh3bgrl3, Idh3g, Pelo, Cast, Hrc, Fam111a, Klf9, Adprhl1,
Akr1c14, Selenow, Pdlim3, Gabarap, Higd2a, Fam89b, Bpnt1, Shank3, Col4a1, Cd63, Cebpd, Pmpca, Tpm1, Alas1, Pgap6, Timm8a1, Cand1, Adra1b, Mfn1, Rpl10a, Immt, Pdk2, Mrps9, Tpm2, Anxa5,
Mlycd, Mrfap1, Azi2, Prph, Pcolce, F3, Retsat, Ppp1ca, C1qb, Arf5, Fhl1, Hcfc1r1, Hipk2, Snx33, Nptxr, Kcna2, Ldb3, Ndufb8, Atp5f1d, Tyrobp, Lrp1, Hspa8, Cryab, Usp2, Kmt5c,
Niban2, LOC120101643, Ets1, Laptm4b, Herpud1, Npm1, Gadd45a, Serpinh1, Hprt1, Ppm1b, Id1, Mybpc3, Slc22a1, Hspa5, Plin3, Ccnd2, Tpp1, Prdx2, Rpl10, Ctla2a, Mgat2

Down-regulated or lower (279):
Eef2, Nme2, Egln3, Myl3, Trappc13, Dhrs7c, Mfn2, Crat, Sparcl1, Dapk1, Xpo7, Sdcbp, Arid2, Pth2r, Ppp1r3c, Ywhah, Pcsk6, Ppp2ca, Iqsec2, Lamtor2, Rbm8a, Kiaa1191, Ndufv2, Pecr, Glul,
Crym, Rps8, Casq2, C20h6orf136, Slc4a1ap, Ephx2, Ibsp, Rab8b, Ybx3, Tcf4, Mrps30, Cycs, Ece1, Atp5po, Ucp2, Pgk1, Arl8b, Snrnp27, Gfm1, Plpbp, Sdhd, Rad23b, Ppp1r14c, Pgp, Wsb2,
Sptbn1, Tmem65, Cltc, Cpt1b, Osbpl9, Spink8, Mef2a, Sypl1, Timm10, Mrpl18, Hypk, Psmc1, Hspe1, Fblim1, Etfb, Anp32e, Larp4b, Prkar2a, Fads3, Col4a5, Rps17, Ubl3, Csde1, Pccb, Cdk19,
Ndufb7, Ddx6, Napa, Rbis, Popdc2, Ndufs2, Hnrnpk, Pnrc1, Actr10, Acaa2, Mrpl41, Vps9d1, Ppp1r14a, Tatdn2, Fth1, Chpt1, Camta2, Pde4dip, Tmem38a, Kansl2, Chst10, RT1-Da, Qki, Hbs1l, Ndufb10,
Hspb3, Banf1, Mrpl11, Notch1, Timm17a, Cdk11bl1, Cav1, Mdh2, RGD1564906, Pgam1, Sh3bgr, Mims1, Timcc, Churc1, Fhl2, Sert1, Uqcrc2, Ldhb, Timm23, Ldha, Mrps35, Popdc1, Park7, Btbd1, Mcrip2,
Vegfa, Psmb7, Mif, Eln, Rpl32, Tjp1, Igfbp5, Nudt4, Hibadh, Alkbh3, Inpp5a, Rxrg, Fbxw5, Efr3a, Ctbp1, Hmga2, Ciao2b, Tomm22, Nrep, Acot13, Hk1, Rnf128, Tcp1, Coq10a, Palm2akap2,
Cd74, Ppif, Zfp36l1, Mrpl27, LOC690109, Ccni, Nlgn2, Doc2g, Tpt1, Hsbp1, Lrpprc, Rab11fip5, Rbm39, Klhl41, Mgat3, Cisd1, Dcph1, Pcbp1, Coq7, Me3, Ckm, Dot1l, Atp5mc1, Mxd4, Auh,
Gask1b, Kgd4, Vps51, Alas2, Ndufb5, Ndufaf8, Uqcrh, Irf9, Rtl8a, Atp6v1f, Sub1, Rbpms2, Gpc1, Rps3a, Dynll1, Mtm1, Bzw2, Tmcc2, Arl6ip5, Plpp3, Ahdc1, Snx3, Timm21, Tsc22d4, Rab3a,
Akt1, Zfand6, Tfrc, Faap24, Pln, Ccdc141, Adamtsl4, Coq3, Ppp1r18, Atp5f1a, Tspan3, Igfbp3, Pmm2, Msl3, Kank1, Vdac3, Lypla2, Egln1, Lrrfip1, Coa5, Sumo3, Son, Ptcd3, Tacr1, Ptpn11,
Mrpl42, Slc25a4, Atp5f1c, Tubb4b, Adora3, Smad5, Cdc42, Tigar, Calm2, Sorbs1, Dnaja2, Pacc1, Stard7, Nfib, Htra3, Dennd5a, Miga2, Hnrnpm, Adsl, Rbbp7, Cidea, Ndufa3, Obscn, Sf3b2, Bpgm,
Lamtor1, Akr1a1, Sod1, Ube2j2, Chchd3, Rcan2, Emc6, Cs, Scn7a, Abi3bp, Ccng1, Ankrd10, C1qbp, Atp1b1, Dyrk2, Phb2, Snrpel1, Esd, Clk4, Mrps24, Rnase4, Cox8b, Arl2bp, Dcn, Apln,
Rrad, Sparc, Bfar, Pts

Gene set: Nifedipine-1022 mg/kg in CMC-Rat-Heart-1d
